Organism: Homo sapiens
Source: Enrichr library LINCS L1000 Chem Pert
Set type: genes differentially expressed after treatment with a drug or compound
Resource: https://clue.io/

Up-regulated or higher (110):
ACTG1, ADCY9, ADD3, AFF1, AKR1C1, AKT2, ALDH1L1, AMACR, AMDHD2, ANK1, AP1S1, AP2B1, APBA3, ARHGAP32, ARHGAP33, ARID4B, ATP1B1, BAIAP3, BFSP1, BRD3OS, BRF2, BTF3P11, CA14, CALCRL, CALU,
CASKIN2, CASR, CASS4, CBLL1, CCDC85B, CEACAM5, CEP97, CLPX, CMAS, CPD, CYP2E1, CYTH1, DCAF11, DECR2, DEFB1, DGCR6L, DLD, DSP, DTX2, DUSP22, EFCAB11, EI24, EIF5A, ELK4, ELL,
ENTPD7, EPAS1, FLT4, FOXM1, FZD9, GABPB1, GJD2, HBB, HERC5, HNRNPL, HOXC5, HUS1, ICAM2, IFNW1, IFT122, IGF1R, IGHM, IMPDH1, ITGB5, KANSL1L, KAZN, KCNAB1, KCND2, KDM4A, KLHL26,
MARS1, MDN1, MYCBP2, NPY4R, NR3C1, NR4A3, NRG1, NRIP3, NTRK1, NVL, PACSIN3, PGAM1, PLPBP, PLXNB2, POP4, PPIA, PPP1R13L, PPP3R1, PRDM2, PRR14, RANBP9, RELB, SHC1, SLC27A3, SMPD1,
TALDO1, TAPBPL, TBC1D1, TCTA, TIMP3, TMEM258, VCL, WSB1, XBP1, ZNF10

Down-regulated or lower (99):
EPS8 ARID3B AP1M2 AQP1 PIGB HCN2 CADM4 DEPDC5 FOXG1 ITGA2B CD84 IFFO1 FAM50A RASGRF1 RXYLT1 GPX7 RMC1 APPBP2 BFSP2 GYPB EPHA3 CHMP1B ARTN COL10A1 ABCG1
ARL1 LINC01565 PPIL2 ABCD1 GINS4 CDKN2D PTPN1 HLF PUF60 GATA3 CRHR2 COL11A2 CRISP3 AKT1 DNAI2 CEP72 SPR AOX1 ST3GAL6 CCPG1 TMEM109 ATF7IP EXO5 YJU2 DERA
BACH1 ASIC2 HLTF PPIG TFDP1 PNLIPRP2 HMG20B CDT1 CRK PCM1 DNAJC7 CALML4 CCR9 COPE FOLH1 PMPCA CARMIL1 CACNB1 APC2 IKBKE ARHGAP25 COBLL1 CREB3L1 RNH1 CAPG
NR2F6 CCL5 ATG9A CNPY2 DPM2 HMGCS1 EED DEPDC1 HLA-DMA FAM234B ENDOU GABPB1 CTBP2 KCNK10 KIF14 DUSP10 AURKA ITGB3 ATP6V1D GOSR2 NIPSNAP1 CDC40 ERG EHMT1

Gene list: CPC005 A375 24H-gw 5074-10.0
